Gene set: PHB2
Species: Homo sapiens
Database: Enrichr library LINCS L1000 CRISPR KO Consensus Sigs
Set type: genes differentially expressed after knockdown, knockout, mutation or overexpression of the named gene
Resource: https://maayanlab.cloud/sigcom-lincs/#/Download

Up-regulated or higher (234):
ABAT, ABCA2, ABCC5, ABLIM1, ACSL5, ADIRF, AGR2, AKR1C3, ALDH1A1, ALDH1A3, AOC1, APOL6, APPBP2, AREG, ARHGAP5, ARHGEF2, ASAP2, ASNS, ASS1, ATF4, ATP10B, BLNK, CADPS2, CBS, CCDC92,
CCPG1, CDC42BPA, CDH11, CDH17, CEACAM5, CEACAM6, CEBPB, CEBPG, CEMIP, CFB, CHAC1, CLC, CLCN4, CLIC4, COL11A1, COMP, CPE, CPT1A, CTH, CUX1, CXCL11, CYFIP2, DDAH1, DDIT3, DDIT4,
DDR2, DDX60, DEFA5, DEFA6, DMTF1, DNAJC12, DPEP1, DUOX2, EIF1, EIF2S2, EIF4EBP1, ELP1, ENPP1, EPB41L4B, EPHB2, ETS2, F3, FABP1, FAM120A, G0S2, GDF15, GOT1, GPX2, GRB10, GREM1,
GRIA2, GSAP, GSE1, GTF2IRD1, GTPBP2, HAX1, HBD, HEPH, HERC6, HNRNPA1, HSPA13, IFI27, IFI44, IFI44L, IFIT1, IFITM1, IFITM2, IFITM3, IFRD1, IGFBP1, INHBE, IRF9, JCHAIN, JMJD1C, KANK1,
KAZN, KCNE4, KLF2, KLF9, KLRK1, KRCC1, KRT20, LAMB1, LARP6, LCK, LCN2, LEF1, LGALS4, LGR5, LOX, LRRC8D, LYZ, MARCKSL1, MBNL2, MED13, MET, MFAP5, MICAL2, MID1IP1, MOCOS,
MTHFD2, MTMR11, MX1, MX2, NAV2, NAV3, NELL2, NFIL3, NID2, NMRK1, NTS, NUPR1, OAS1, OAS2, OGT, OLFM4, PCK1, PCK2, PCMTD2, PCOLCE, PDGFD, PFN2, PHACTR2, PHGDH, PLBD1,
POU2AF1, PPM1H, PPP2R5C, PSAT1, PSPH, PTCH1, PTK2, PTP4A2, PTX3, PXDN, PYCR1, R3HDM2, RCAN1, RCBTB1, REG1A, REG3A, RGS5, RNF43, RPIA, RPS6KA2, RSAD2, RSL24D1, S100A12, S100A6, S100P,
SCG5, SEL1L3, SELE, SERPINA1, SERPINB1, SERPINB2, SH3YL1, SHMT2, SIRT3, SKAP2, SLC1A4, SLC1A5, SLC38A1, SLC3A2, SLC7A1, SLC7A11, SLC7A5, SLC7A8, SMAD3, SMC6, SPG11, SPOCK2, SRC, ST6GALNAC2, STC2,
STK39, SULF1, SYBU, SYT1, TBC1D16, TCN1, TFF1, TFF3, TGIF1, TIMM9, TMEM106B, TRIB2, TRIB3, TRIM22, TRIM37, TRIO, TRPA1, TRPS1, TSC22D3, UPF3A, UPF3B, VEGFA, VLDLR, VPS13C, VSNL1,
WIPI1, XAF1, XBP1, XPOT, XYLT1, ZCCHC8, ZMIZ1, ZNF91, ZSCAN18

Down-regulated or lower (244):
TUBB4B, SDC4, MAGEA3, SSR3, UBE2S, PCNA, CSRP2, EDN3, SFTPC, RAMP1, ZNF207, RFWD3, DMD, TMEM87A, CMTM6, NCAPD2, CD59, TFPI, MARCO, NSDHL, MRTO4, LSM3, GUCY1A1, EIF4G1, RDX,
PLK1, DNAJA1, SLC47A1, ANGPT1, GPR88, RRAD, BHLHE41, RAB38, WWTR1, STIP1, CRELD2, CXADR, GPX3, CES1, BAD, PXMP4, TMEM100, CST6, NCALD, LCP1, RAB11FIP1, SPARCL1, SCGB2A1, SHCBP1, ZNF432,
AQP3, APOC1, ATOX1, SEC61G, CKS2, TFRC, SDF2L1, TUBB2A, ENO1, HEY1, COBL, CD44, ERGIC2, KDM3A, MAGEA6, DDOST, SLC61A1, P4HB, DNAJC15, RTL8C, CDCA4, HEY2, KRT7, IDI1, PLN,
EGLN3, EGR1, S100A10, GRWD1, NLRP2, PSMC3, SLC43A3, CRYBG1, PON2, SNRNP25, ANAPC15, LMO3, NDUFS3, HPGD, HSPA8, ILF2, REEP5, CD1E, SIVA1, LRP4, FOLR1, DBI, MAGEA12, MEF2C, EGR2,
SFPQ, COL6A2, EIF4E2, CCL2, SLC1A1, ANO1, HSPA6, HMGN3, POP7, ARL6IP5, CKB, HSPE1, FABP7, MSMB, MEIS2, MCM5, FZD5, GUK1, AP1S1, DSG1, FRMD4A, POLE2, AAMP, DDX47, NCAPD3,
CHERP, SCARB1, EMP3, ANOS1, SERHL2, SFTPD, ALOX15B, HABP2, SERPINA3, SINHCAF, CCNE2, MBOAT7, ISG20L2, CHP1, TKTL1, MSMO1, SLPI, CYTL1, RFC2, PRDX4, FEN1, MAGEA1, BANF1, CPM, BATF3,
FLNA, EPHX1, EGR3, CLU, NOTCH2, RRAS2, DIO2, CXCR4, ORC1, UGCG, NUSAP1, CADM1, CCN1, CAVIN1, L1CAM, COCH, TNFSF10, DEGS1, G6PD, CFAP20, SFRP1, FSCN1, ACTG2, HOPX, CETN2,
PCOLCE2, SLC2A3, PIP, TMEM45A, NRBP1, ZNF589, ATP5MG, ALDH3B2, TACSTD2, MRPL20, SDF4, RRM2, IER5, RTN2, WDR26, NDUFAB1, SLC15A2, BAMBI, CD99, ABCG2, TGM2, VAMP8, ID3, MYBPC1, UBAP2L,
COL7A1, ASRGL1, ST3GAL5, RNF125, BMPR1A, HSPA1A, GRB14, AK4, ZNF124, CDC25A, PON3, AQP4, CLDN8, HAL, TMEM158, TUBA1A, REEP1, S100A7, NFIB, PSMC1, KMO, HMGCS1, IL27RA, CASP2, FASN,
MED6, EXT1, FHOD3, GNPTAB, RGS10, NUDT9, NDUFA9, BCAP31, FASTKD5, UBE2E3, HILPDA, HSPB8, PAPSS2, TAGLN2, CDC42, HSPB1, IGF2BP3, TAF9B, NT5DC2
